# CPC014 A549 24H-gr-231-10.0

Organism: Homo sapiens
Source: Enrichr library LINCS L1000 Chem Pert
Set type: genes differentially expressed after treatment with a drug or compound
Resource: https://clue.io/

Up-regulated or higher (101):
- ABI2 (abl interactor 2)
- ACSL1 (acyl-CoA synthetase long chain family member 1)
- ADA (adenosine deaminase)
- ADAP1 (ArfGAP with dual PH domains 1)
- ADRA2A (adrenoceptor alpha 2A)
- ADRA2B (adrenoceptor alpha 2B)
- AGFG2 (ArfGAP with FG repeats 2)
- ALDH1L1 (aldehyde dehydrogenase 1 family member L1)
- ANGEL2 (angel homolog 2)
- APBA1 (amyloid beta precursor protein binding family A member 1)
- ARFIP1 (ARF interacting protein 1)
- ARHGEF16 (Rho guanine nucleotide exchange factor 16)
- ARID4B (AT-rich interaction domain 4B)
- ATF2 (activating transcription factor 2)
- ATF4 (activating transcription factor 4)
- ATF5 (activating transcription factor 5)
- ATP6V0E1 (ATPase H+ transporting V0 subunit e1)
- ATP8A1 (ATPase phospholipid transporting 8A1)
- ATRAID (all-trans retinoic acid induced differentiation factor)
- BAIAP2 (BAR/IMD domain containing adaptor protein 2)
- BAP1 (BRCA1 associated deubiquitinase 1)
- BMP8B (bone morphogenetic protein 8b)
- BTF3P11 (basic transcription factor 3 pseudogene 11)
- BTG3 (BTG anti-proliferation factor 3)
- C11orf71 (chromosome 11 open reading frame 71)
- CASP6 (caspase 6)
- CD40 (CD40 molecule)
- CDC14A (cell division cycle 14A)
- CEP164 (centrosomal protein 164)
- CEP85 (centrosomal protein 85)
- CLCN4 (Cl-/H+ antiporter 4)
- COL19A1 (collagen type XIX alpha 1 chain)
- CORO1A (coronin 1A)
- CREBBP (CREB binding lysine acetyltransferase)
- CRISP1 (cysteine rich secretory protein 1)
- CRYZ (crystallin zeta)
- CTBP2 (C-terminal binding protein 2)
- CUL5 (cullin 5)
- CYP2A7P1 (cytochrome P450 family 2 subfamily A member 7 pseudogene 1)
- DGCR6L (DiGeorge syndrome critical region gene 6 like)
- DLGAP4 (DLG associated protein 4)
- DNASE2 (deoxyribonuclease 2, lysosomal)
- DPT (dermatopontin)
- DTX2 (deltex E3 ubiquitin ligase 2)
- EHD2 (EH domain containing 2)
- EIF3A (eukaryotic translation initiation factor 3 subunit A)
- EPS15 (epidermal growth factor receptor pathway substrate 15)
- ERG28 (ergosterol biosynthesis 28 homolog)
- ETF1 (eukaryotic translation termination factor 1)
- GNAT1 (G protein subunit alpha transducin 1)
- GPAA1 (glycosylphosphatidylinositol anchor attachment 1)
- HCCS (holocytochrome c synthase)
- HNRNPA3 (heterogeneous nuclear ribonucleoprotein A3)
- HSPA1L (heat shock protein family A (Hsp70) member 1 like)
- IFNGR1 (interferon gamma receptor 1)
- IFT74 (intraflagellar transport 74)
- IKZF4 (IKAROS family zinc finger 4)
- IRS4 (insulin receptor substrate 4)
- ITGB5 (integrin subunit beta 5)
- ITPR1 (inositol 1,4,5-trisphosphate receptor type 1)
- KIAA0894
- LDB1 (LIM domain binding 1)
- LEPR (leptin receptor)
- LGI1 (leucine rich glioma inactivated 1)
- LOXL1 (lysyl oxidase like 1)
- MLNR (motilin receptor)
- MTMR1 (myotubularin related protein 1)
- NIPSNAP1 (nipsnap homolog 1)
- NOL3 (nucleolar protein 3)
- NPHP4 (nephrocystin 4)
- NPTN (neuroplastin)
- NPTX1 (neuronal pentraxin 1)
- NRG1 (neuregulin 1)
- NRP2 (neuropilin 2)
- OGFRL1 (opioid growth factor receptor like 1)
- OTUB1 (OTU deubiquitinase, ubiquitin aldehyde binding 1)
- PCDH1 (protocadherin 1)
- PCLAF (PCNA clamp associated factor)
- PEX5L (peroxisomal biogenesis factor 5 like)
- PKLR (pyruvate kinase L/R)
- PKP3 (plakophilin 3)
- PPFIBP2 (PPFIB scaffold protein 2)
- PPIA (peptidylprolyl isomerase A)
- PPP1R14D (protein phosphatase 1 regulatory inhibitor subunit 14D)
- PPP1R17 (protein phosphatase 1 regulatory subunit 17)
- PRCP (prolylcarboxypeptidase)
- RASGRF1 (Ras protein specific guanine nucleotide releasing factor 1)
- RBMS1 (RNA binding motif single stranded interacting protein 1)
- RIT1 (Ras like without CAAX 1)
- RPL18 (ribosomal protein L18)
- RRN3 (RNA polymerase I transcription factor RRN3)
- SLC5A6 (solute carrier family 5 member 6)
- SPACA9 (sperm acrosome associated 9)
- STK10 (serine/threonine kinase 10)
- TBX10 (T-box transcription factor 10)
- TM9SF1 (transmembrane 9 superfamily member 1)
- TRIM13 (tripartite motif containing 13)
- USP14 (ubiquitin specific peptidase 14)
- WNT7A (Wnt family member 7A)
- YIPF1 (Yip1 domain family member 1)
- ZNF586 (zinc finger protein 586)

Down-regulated or lower (147):
- ACTB (actin beta)
- ALAD (aminolevulinate dehydratase)
- ADAM5 (ADAM metallopeptidase domain 5 (pseudogene))
- GNPAT (glyceronephosphate O-acyltransferase)
- BCL6 (BCL6 transcription repressor)
- TMEM230 (transmembrane protein 230)
- DDX27 (DEAD-box helicase 27)
- CDC14B (cell division cycle 14B)
- KRT31 (keratin 31)
- GMIP (GEM interacting protein)
- GABRR2 (gamma-aminobutyric acid type A receptor subunit rho2)
- SATB1 (SATB homeobox 1)
- AP1S1 (adaptor related protein complex 1 subunit sigma 1)
- FAM149B1 (family with sequence similarity 149 member B1)
- ANKRA2 (ankyrin repeat family A member 2)
- AP4S1 (adaptor related protein complex 4 subunit sigma 1)
- CAPN6 (calpain 6)
- SACK1E (scaffolding CK1 anchoring protein E)
- ADD3 (adducin 3)
- FKBP15 (FKBP prolyl isomerase family member 15)
- BTBD7 (BTB domain containing 7)
- BTD (biotinidase)
- HLA-DRA (major histocompatibility complex, class II, DR alpha)
- CENPA (centromere protein A)
- NALF2 (NALCN channel auxiliary factor 2)
- H2AC8 (H2A clustered histone 8)
- ATG12 (autophagy related 12)
- ZNF83 (zinc finger protein 83)
- EPHB2 (EPH receptor B2)
- ARHGAP26 (Rho GTPase activating protein 26)
- ATP2A3 (ATPase sarcoplasmic/endoplasmic reticulum Ca2+ transporting 3)
- TIMELESS (timeless circadian regulator)
- ENPP1 (ectonucleotide pyrophosphatase/phosphodiesterase 1)
- ALOX12B (arachidonate 12-lipoxygenase, 12R type)
- NR2E3 (nuclear receptor subfamily 2 group E member 3)
- ARHGAP35 (Rho GTPase activating protein 35)
- FAM149A (family with sequence similarity 149 member A)
- ADGRB3 (adhesion G protein-coupled receptor B3)
- CCNC (cyclin C)
- CCL4 (C-C motif chemokine ligand 4)
- B3GAT3 (beta-1,3-glucuronyltransferase 3)
- APMAP (adipocyte plasma membrane associated protein)
- CETP (cholesteryl ester transfer protein)
- KAZALD1 (Kazal type serine peptidase inhibitor domain 1)
- STAT5B (signal transducer and activator of transcription 5B)
- GPR153 (G protein-coupled receptor 153)
- GABPB1 (GA binding protein transcription factor subunit beta 1)
- CD7 (CD7 molecule)
- ATP9A (ATPase phospholipid transporting 9A)
- AMACR (alpha-methylacyl-CoA racemase)
- ARL1 (ARF like GTPase 1)
- GYS1 (glycogen synthase 1)
- OXCT1 (3-oxoacid CoA-transferase 1)
- DEGS1 (delta 4-desaturase, sphingolipid 1)
- ZYX (zyxin)
- ASB1 (ankyrin repeat and SOCS box containing 1)
- DBN1 (drebrin 1)
- DUSP3 (dual specificity phosphatase 3)
- GNAS (GNAS complex locus)
- RRP8 (ribosomal RNA processing 8)
- QTMAN (queuosine-tRNA mannosyltransferase)
- CHD7 (chromodomain helicase DNA binding protein 7)
- ANKRD36BP2 (ankyrin repeat domain 36B pseudogene 2)
- ZNF79 (zinc finger protein 79)
- ZNF862 (zinc finger protein 862)
- FOLH1 (folate hydrolase 1)
- LAGE3 (L antigen family member 3)
- ASAH1 (N-acylsphingosine amidohydrolase 1)
- BCAR3 (BCAR3 adaptor protein, NSP family member)
- PIK3R3 (phosphoinositide-3-kinase regulatory subunit 3)
- KLHL22 (kelch like family member 22)
- RAB27A (RAB27A, member RAS oncogene family)
- TOR1A (torsin family 1 member A)
- ANKLE2 (ankyrin repeat and LEM domain containing 2)
- TFDP1 (transcription factor Dp-1)
- PMAIP1 (phorbol-12-myristate-13-acetate-induced protein 1)
- PROS1 (protein S)
- FADS3 (fatty acid desaturase 3)
- PPP1R13B (protein phosphatase 1 regulatory subunit 13B)
- TGFBR2 (transforming growth factor beta receptor 2)
- CARMIL1 (capping protein regulator and myosin 1 linker 1)
- BCAT1 (branched chain amino acid transaminase 1)
- BHLHE40 (basic helix-loop-helix family member e40)
- ZNHIT2 (zinc finger HIT-type containing 2)
- AMIGO2 (adhesion molecule with Ig like domain 2)
- ZSCAN12 (zinc finger and SCAN domain containing 12)
- PAFAH1B3 (platelet activating factor acetylhydrolase 1b catalytic subunit 3)
- EPS8L2 (EPS8 signaling adaptor L2)
- MAPK13 (mitogen-activated protein kinase 13)
- GMPPA (GDP-mannose pyrophosphorylase A)
- PTPRC (protein tyrosine phosphatase receptor type C)
- NOP14-AS1 (NOP14 antisense RNA 1)
- CHMP6 (charged multivesicular body protein 6)
- COX7C (cytochrome c oxidase subunit 7C)
- DFFB (DNA fragmentation factor subunit beta)
- PARP2 (poly(ADP-ribose) polymerase 2)
- ARFIP1 (ARF interacting protein 1)
- THAP11 (THAP domain containing 11)
- BRCA2 (BRCA2 DNA repair associated)
- PRKACA (protein kinase cAMP-activated catalytic subunit alpha)
- JMJD6 (jumonji domain containing 6, arginine demethylase and lysine hydroxylase)
- WASHC3 (WASH complex subunit 3)
- ZNF148 (zinc finger protein 148)
- COIL (coilin)
- EIF4EBP1 (eukaryotic translation initiation factor 4E binding protein 1)
- CYBB (cytochrome b-245 beta chain)
- GPRASP3 (G protein-coupled receptor associated sorting protein family member 3)
- DNASE1L1 (deoxyribonuclease 1 like 1)
- GUCY1A2 (guanylate cyclase 1 soluble subunit alpha 2)
- CD86 (CD86 molecule)
- FIRRM (FIGNL1 interacting regulator of recombination and mitosis)
- CIAO3 (cytosolic iron-sulfur assembly component 3)
- HROB (homologous recombination factor with OB-fold)
- ZSCAN16 (zinc finger and SCAN domain containing 16)
- GDF2 (growth differentiation factor 2)
- CACNA1I (calcium voltage-gated channel subunit alpha1 I)
- GFI1B (growth factor independent 1B transcriptional repressor)
- ESS2 (ess-2 spliceosome associated protein)
- ATP5MJ (ATP synthase membrane subunit j)
- BRD4 (bromodomain containing 4)
- ZNF821 (zinc finger protein 821)
- GTF2E2 (general transcription factor IIE subunit 2)
- GPX7 (glutathione peroxidase 7)
- CCT5 (chaperonin containing TCP1 subunit 5)
- CDK2 (cyclin dependent kinase 2)
- CYP2D6 (cytochrome P450 family 2 subfamily D member 6 (gene/pseudogene))
- LSR (lipolysis stimulated lipoprotein receptor)
- ADRA1A (adrenoceptor alpha 1A)
- ANXA5 (annexin A5)
- ATP6V1D (ATPase H+ transporting V1 subunit D)
- GABRA4 (gamma-aminobutyric acid type A receptor subunit alpha4)
- ALOX12 (arachidonate 12-lipoxygenase, 12S type)
- SH3BP5 (SH3 domain binding protein 5)
- IL1B (interleukin 1 beta)
- CHST3 (carbohydrate sulfotransferase 3)
- ZNF783 (zinc finger protein 783)
- ALX3 (ALX homeobox 3)
- AGGF1 (angiogenic factor with G-patch and FHA domains 1)
- SNCA (synuclein alpha)
- ZNHIT6 (zinc finger HIT-type containing 6)
- AAK1 (AP2 associated kinase 1)
- CES3 (carboxylesterase 3)
- BTC (betacellulin)
- LDLRAP1 (low density lipoprotein receptor adaptor protein 1)
- CYP1A1 (cytochrome P450 family 1 subfamily A member 1)
- ZZEF1 (zinc finger ZZ-type and EF-hand domain containing 1)
- DAXX (death domain associated protein)
